# COX4I1

Organism: Homo sapiens
Source: Harmonizome dataset LINCS L1000 CMAP CRISPR Knockout Consensus Signatures
Set type: gene perturbation
Association: gene-gene associations by differential expression of gene A following perturbation of gene B
Measurement: gene expression by L1000 assay

cytochrome c oxidase subunit IV isoform 1. Cytochrome c oxidase (COX) is the terminal enzyme of the mitochondrial respiratory chain. It is a multi-subunit enzyme complex that couples the transfer of electrons from cytochrome c to molecular oxygen and contributes to a proton electrochemical gradient across the inner mitochondrial membrane. The complex consists of 13 mitochondrial- and nuclear-encoded subunits. The mitochondrially-encoded subunits perform the electron transfer and proton pumping activities. The functions of the nuclear-encoded subunits are unknown but they may play a role in the regulation and assembly of the complex. This gene encodes the nuclear-encoded subunit IV isoform 1 of the human mitochondrial respiratory chain enzyme. It is located at the 3' of the NOC4 (neighbor of COX4) gene in a head-to-head orientation, and shares a promoter with it. [provided by RefSeq, Jul 2008] (NCBI Entrez Gene Database, 1327)

Increased expression (250):
LGALS13, SRC, SFRP1, NAT1, BEX1, CDCA4, FCGBP, OLFM4, SNAP25, LAPTM5, NFKBIE, IFITM1, RARRES1, PROM1, LGALS3BP, ADD3, ACAT2, DLK1, NR2F2, ASCL1, DKK1, CXCL12, ID1, CD320, GABRP,
OLFML3, WFDC2, FAM171A1, MATN2, ESR1, CHP1, HMGB3, IGFBP4, IGFBP6, ASRGL1, CLCA1, RGS4, C7, TFF1, PITX3, HPGD, CDC20, FBLN5, STMN2, ADH1B, ARID4A, CPM, SRPX, LGALS1, PLAT,
FXYD5, CYP2B6, XPNPEP1, PTGER2, PLPBP, PDGFRA, PUDP, CASP1, IMPDH2, ADIRF, MARCKS, CFH, LEFTY1, ZW10, STEAP3, ELK3, SERPINB9, PHLDA1, PLIN3, NOVA1, MXRA5, IFITM2, ADH1C, DDHD2, ERLIN2,
BCHE, MEF2C, ATP10B, PTGIS, MYBPC1, ATP5MJ, MT1E, GPA33, TMEM47, OSR2, SIVA1, STAT3, GPX1, HCLS1, SUB1, LAMP5, ICAM2, ALDH1A1, CLDN10, SELENOW, POLE2, CNN3, F2R, PDGFD, BCL3,
THBS1, NCAPD3, SPINK4, ACSL5, GLDC, APOC1, STIL, RAD54B, TENT5A, MELK, AXL, LARS1, FBXO11, ARMCX1, PDCD4, TFF3, CILP, STS, PLP1, CDH11, FXYD1, FAR2, SKP2, ISLR, MFAP2,
ZCCHC24, DLGAP5, WIF1, C1QB, C1QA, PLIN2, CDH17, ETS2, EIF5A, CRK, MGLL, AKR7A2, VIM, OLFM1, PNMA8A, CDC42, IGF1, SPAG16, SLC35E3, ABCG2, JPT1, PRSS12, MEN1, DPYD, B3GNT2,
AOC1, KIF15, CYBA, OXA1L, MAST2, KANK2, NEFH, KCNJ2, GSTP1, ISYNA1, RBBP4, MIA, PMP2, FJX1, FBXW7, RAB3B, LY86, LAT2, HMGB1, CCRL2, PHACTR4, JAM2, LAMB1, ADGRA2, PLTP,
DCN, ARL3, HEXB, SLC26A3, RGL1, TSPAN14, HEATR1, TOMM34, A2M, SNX11, PDGFRL, DTX4, PDE4B, MECOM, SAMSN1, IDH2, TFCP2L1, LAMA2, GSTM3, SV2C, MED6, DMAC2L, RAPSN, NLGN4X, DCAF10,
THAP12, GPRC5B, FUT8, LSM1, IL10RB, KCTD14, YWHAB, DCXR, AHCY, PAMR1, PCOLCE, OAT, NID1, GLB1, MTA1, PZP, OXTR, CENPE, HSD17B2, XPO7, EFHD1, ABCA8, SMTN, CDKN2C, RBM3,
AKR1B1, CD38, CHKB, SUCLG2, GATA6, MME, MSN, OLFML2A, MAMLD1, GPX2, METRN, TICAM1, PEG3, LCP1, EPRS1, TGIF2, MRPL39, FABP1, ELF1, SPTBN1, EFNB2, AGO2, SHCBP1, FMO2, ZG16

Decreased expression (249):
AMDHD2, TGFBI, CXCL8, S100A7, PERP, ASNS, CD55, MAP7, LTF, S100A9, KYNU, KRT6A, SLC1A1, DSP, NVL, S100A8, SCGB2A2, PFKP, GNAS, AQP3, LYPD3, SPOCK1, SPRR2B, ADI1, CADM1,
COL11A1, YBX3, S100A12, CSTA, CALML5, TMEM45A, PKP1, GREM1, KRT17, SPRR1B, TPSAB1, CCN3, IL1RN, PLOD2, KRT16, PI3, F5, PCK2, NUSAP1, S100P, COXFA4L2, TACSTD2, CTSV, APOLD1, IL6,
LEF1, PPL, DSG1, FCER1A, QPCT, RNF128, SLC38A1, CLIC3, C5AR1, TRIB3, ATF3, EGR1, IRS2, PARP8, NELL2, NIBAN1, ASS1, DEGS1, ADM, FGF13, SCEL, INHBB, ZNF589, MARCHF1, LGALS2,
S100A2, SPRR1A, NQO2, RGCC, INHBA, KLF9, CAMP, CRISP3, PDZK1IP1, KRT6B, ALOX5, SERPINI1, TUFT1, RHCG, GALNT3, S100A10, MAFB, SHTN1, ZMYM2, SH3YL1, XIC, ABCG1, SLC38A2, PIEZO1, TBC1D31,
ABCA12, KMO, CST6, SHMT2, SLC3A2, KANK1, SLC33A1, GOLGA8A, SERPINB5, MET, RRAGD, CPA3, SNX10, PKD1P1, CAMK2N1, YPEL5, PIGB, HTATIP2, MNDA, CDK14, CALML3, CLCA2, AKAP9, MGAM, UBE2E3,
TPP1, FZD5, SH3BP4, IKZF1, IGFBP5, MAP3K5, TNC, SMPDL3A, MREG, NSUN5P1, CST7, VEGFA, CKAP4, POSTN, GOLT1B, SDC1, ANGPTL4, SYCP2, FRY, SIK1, ELOVL4, ASPH, ARG1, BICD2, LCK,
GRB10, SPRR3, ZIC1, ZNF83, GRB7, ATOX1, SAT1, ATP6V1E1, NOX4, NPTX1, GPR87, SERPINB4, CHAC1, JUNB, TMEM132A, SLC7A5, KRT1, GSTT1, LYZ, MTX2, MCCC2, SCGB1D2, HNRNPH3, PER1, SERPINB2,
PCOLCE2, SLC39A14, ADARB1, SLC16A6, DEFB4A, DENND5A, PICALM, RARRES2, ITGAV, MANSC1, SPR, RHOB, CXCL1, DNAJB9, PLBD1, MCL1, ROBO1, APBA2, MTCL1, C1QTNF3, ULK1, LRRC15, MAP1LC3B, STX4, PDGFC,
ZNF750, ADAMTS5, WNK1, HECA, LYST, GPATCH2, DDIT3, OSBPL2, TRIM29, FKBP11, AKR1B10, CDKN1A, SPINT1, PGGHG, RAD23B, TFRC, UCHL3, SPG11, ANKRD36, NCF1C, BMP7, NEBL, KLK11, IRF7, ATP6V1D,
RNF130, CSAD, ATP11B, IFRD1, DLX2, SPTSSA, MXI1, PSD4, EPHB6, TRAPPC3, DERL1, LOX, AIM2, STAM, PIK3CB, CRCT1, FGR, MAPKAPK5, ZDHHC17, ELP1, COBLL1, DHRS2, PAWR, ERMP1

Link: https://ncbi.nlm.nih.gov/gene/1327
